Gene list: Indacaterol (maleate)_NCI-H23
Species: Homo sapiens
Database: Harmonizome dataset Tahoe Therapeutics Tahoe 100M Perturbation Atlas
Description: Indacaterol (maleate) perturbation in NCI-H23 cell line (Tahoe Therapeutics)
Set type: drug perturbation
Association: gene-drug perturbation associations by differential expression of gene following drug perturbation
Measurement: gene expression by RNA-seq

Increased expression (100):
- TXNRD1 (thioredoxin reductase 1)
- AKAP12 (A-kinase anchoring protein 12)
- ERRFI1 (ERBB receptor feedback inhibitor 1)
- RTN4 (reticulon 4)
- OGA (O-GlcNAcase)
- HSP90AB1 (heat shock protein 90 alpha family class B member 1)
- KTN1 (kinectin 1)
- TMEM41B (transmembrane protein 41B)
- EIF4B (eukaryotic translation initiation factor 4B)
- KPNA4 (karyopherin subunit alpha 4)
- BNIP3L (BCL2 interacting protein 3 like)
- CRIM1 (cysteine rich transmembrane BMP regulator 1)
- TFPI2 (tissue factor pathway inhibitor 2)
- KDM3A (lysine demethylase 3A)
- MARCHF4 (membrane associated ring-CH-type finger 4)
- RAB10 (RAB10, member RAS oncogene family)
- NFAT5 (nuclear factor of activated T cells 5)
- KLF7 (KLF transcription factor 7)
- STAT1 (signal transducer and activator of transcription 1)
- CTTNBP2NL (CTTNBP2 N-terminal like)
- CALM2 (calmodulin 2)
- PPME1 (protein phosphatase methylesterase 1)
- MMP12 (matrix metallopeptidase 12)
- SLC2A3 (solute carrier family 2 member 3)
- PALS1 (protein associated with LIN7 1, MAGUK p55 family member)
- SLC4A7 (solute carrier family 4 member 7)
- SINHCAF (SIN3-HDAC complex associated factor)
- XPO1 (exportin 1)
- NPM1 (nucleophosmin 1)
- YES1 (YES proto-oncogene 1, Src family tyrosine kinase)
- ZNF292 (zinc finger protein 292)
- ARFGEF2 (ARF guanine nucleotide exchange factor 2)
- FNIP1 (folliculin interacting protein 1)
- PCLO (piccolo presynaptic cytomatrix protein)
- YBX3 (Y-box binding protein 3)
- SRGAP1 (SLIT-ROBO Rho GTPase activating protein 1)
- TPM3 (tropomyosin 3)
- SMURF2 (SMAD specific E3 ubiquitin protein ligase 2)
- PGK1 (phosphoglycerate kinase 1)
- GOLGA4 (golgin A4)
- NGLY1 (N-glycanase 1)
- TOP2B (DNA topoisomerase II beta)
- TM4SF1 (transmembrane 4 L six family member 1)
- SPAG9 (sperm associated antigen 9)
- GFPT1 (glutamine--fructose-6-phosphate transaminase 1)
- JMJD1C (jumonji domain containing 1C)
- PTPN11 (protein tyrosine phosphatase non-receptor type 11)
- MYO6 (myosin VI)
- PTP4A2 (protein tyrosine phosphatase 4A2)
- GDI2 (GDP dissociation inhibitor 2)
- SPRED2 (sprouty related EVH1 domain containing 2)
- WASL (WASP like actin nucleation promoting factor)
- MACF1 (microtubule actin crosslinking factor 1)
- SYNCRIP (synaptotagmin binding cytoplasmic RNA interacting protein)
- ZMYM2 (zinc finger MYM-type containing 2)
- MSN (moesin)
- MDM2 (MDM2 proto-oncogene)
- RB1CC1 (RB1 inducible coiled-coil 1)
- ADAM17 (ADAM metallopeptidase domain 17)
- ANKRD36 (ankyrin repeat domain 36)
- RUSC2 (RUN and SH3 domain containing 2)
- USP9X (ubiquitin specific peptidase 9 X-linked)
- CEP95 (centrosomal protein 95)
- DLGAP5 (DLG associated protein 5)
- EIF3A (eukaryotic translation initiation factor 3 subunit A)
- BMAL2 (basic helix-loop-helix ARNT like 2)
- TEAD1 (TEA domain transcription factor 1)
- PLIN3 (perilipin 3)
- ETS1 (ETS proto-oncogene 1, transcription factor)
- KHDC4 (KH domain containing 4, pre-mRNA splicing factor)
- PTGES3 (prostaglandin E synthase 3)
- STAT3 (signal transducer and activator of transcription 3)
- KPNB1 (karyopherin subunit beta 1)
- MYL12A (myosin light chain 12A)
- PNN (pinin, desmosome associated protein)
- ITPRID2 (ITPR interacting domain containing 2)
- UBE2D3 (ubiquitin conjugating enzyme E2 D3)
- POLR2B (RNA polymerase II subunit B)
- ACTR3 (actin related protein 3)
- ZFAND3 (zinc finger AN1-type containing 3)
- ARPC2 (actin related protein 2/3 complex subunit 2)
- CD2AP (CD2 associated protein)
- CPSF6 (cleavage and polyadenylation specific factor 6)
- AVL9 (AVL9 cell migration associated)
- BZW1 (basic leucine zipper and W2 domains 1)
- CSDE1 (cold shock domain containing E1)
- TMEM165 (transmembrane protein 165)
- SERINC1 (serine incorporator 1)
- IGF2BP1 (insulin like growth factor 2 mRNA binding protein 1)
- MAPK8 (mitogen-activated protein kinase 8)
- RNF169 (ring finger protein 169)
- ESCO1 (establishment of sister chromatid cohesion N-acetyltransferase 1)
- HOOK2 (hook microtubule tethering protein 2)
- MYL12B (myosin light chain 12B)
- GNAI3 (G protein subunit alpha i3)
- ZNF146 (zinc finger protein 146)
- CAPRIN1 (cell cycle associated protein 1)
- NFE2L2 (NFE2 like bZIP transcription factor 2)
- RAP1A (RAP1A, member of RAS oncogene family)
- STK4 (serine/threonine kinase 4)

Decreased expression (100):
GAPDH, EGR1, ITPR2, PDE10A, MTHFD1L, POTEF, IMMP2L, THSD4, HSPA5, RIMS2, HSP90AA1, POLR2A, WWOX, AGAP1, TMSB10, EIF4G3, HSP90B1, TAS2R14, PHLDB2, AFF3, NCOA7, PRH1, IGF1R, DNAH14, EXOC4,
ZNF638, PRKDC, LRPPRC, INTS6, PRELID2, ATP1B3, HNRNPA2B1, ASAP1, ACTG1, RYR3, ZCCHC7, HMGA1, FNDC3B, SHANK2, RNF213, PFN1, ZNF207, ATG7, ATP11A, NHS, TPI1, TANC2, WNT2B, NABP1, CUX1,
PRKCE, PPDPF, RPLP1, PDLIM5, P4HB, AEBP2, ATRX, HMGA2, LOC112694756, GNAS, ATXN1, HMGB1, DCUN1D4, TRMT11, AFG2A, ARMH4, RPS20, EFNA5, SVIL, ARID4B, KCNMA1, OSMR, RPS8, EXT1, LPP,
HNRNPC, FLNA, ZSWIM6, PDE4D, SRSF3, PDIA3, E2F3, CDKAL1, C6orf62, PCBP2, NCOR1, CCNL1, RPL11, LOC102724023, RBM39, TAPBP, PMEPA1, GPATCH2L, WDPCP, TIAM2, KMT2A, RPS15, LRRC23, NDRG1, NPAS2
